Organism: Homo sapiens
Source: Enrichr library LINCS L1000 Chem Pert
Set type: genes differentially expressed after treatment with a drug or compound
Resource: https://clue.io/

Up-regulated or higher (96):
AKIRIN2-AS1, CLN3, DNAI2, KLRC3, AOX1, CD81, IGKC, NR0B2, ASB4, CDC45, ARID4B, HTR5A, PKP3, HDC, PDK3, DYNC1LI1, DICER1, ITGB5, DLEC1, ARHGEF3, CORO1A, HEATR1, DNAH9, HLTF, NR0B1,
ANXA4, ITGA2B, CCND1, MVB12B, LYRM1, DIPK2B, VAMP2, EDEM3, ARHGAP26, DDX18, ACTG1, NOS3, ANKRD12, PHKB, BTD, GLP2R, HSP90B1, MYO1F, IFNA2, ZNF586, AKR1B1, ITGB6, SMC1A, AP1M2, CARMIL1,
SH3BP5, PTK2B, ERLIN1, KDM3A, TRIM13, CCR9, CDHR1, ARL6IP1, NPAS1, IL13RA1, UBQLN2, ASRGL1, C5, KBTBD2, HEBP1, HEMK1, DPF2, PSMD9, ADH5, SLC27A3, ACSL5, ARHGAP25, ITGB3BP, MARS1, CEP85,
BSPRY, HLF, ANXA2P1, CD84, COL1A1, CLOCK, ATP6V0A1, EP300, UBE2C, ZC3H7B, BCL6, GOLGA2, SF1, C6orf62, DCAF11, CMAS, PHGDH, NPR2, KLK8, HNRNPAB, CEP72

Down-regulated or lower (33):
C1QL1 ACO2 PTPRO JADE2 BCAM BAIAP3 KAT8 AGL RAB27A CALD1 AP3S2 STAT5B ZNF862 FOXG1 MICALL1 DAXX OR1D2 COPB2 SLC25A16 CRYZ KDELR2 CRISP3 ZNF10 MBD3 PTPRF
BBS4 ZSCAN12 NALF2 ANAPC5 ADCY9 BNIP3 FERMT2 ALDH7A1

Gene set: CPC006 SNUC4 6H-b675700.cdx-0.04
